SA-427730
Homo sapiens, Enrichr library LINCS L1000 Chem Pert Consensus Sigs

Set type: genes differentially expressed after treatment with a drug or compound
Resource: https://maayanlab.cloud/sigcom-lincs/#/Download

Up-regulated or higher (247):
ZNF160, GREM1, TIMM8B, ACKR3, CD52, HDAC9, CD3D, MAF, MCAM, VNN1, RAMP1, NR2F1, PLAT, LSM5, REG3A, HSD11B1, UCHL1, PLXNC1, PFN2, COA3, RBPMS, CXCL14, G0S2, TM4SF4, CCL13,
KRT1, PMEL, BCL2A1, AOX1, MARCKSL1, GOLGA8H, KRT2, CCL20, IRS1, GNAS, RPS27L, LAMA2, SPINK2, HMG20B, NPTX1, FCER1G, PRKAR2B, SCAND1, FCGR2A, NUTF2, NRIP1, VCAM1, MMD, NID2, MNT,
RBM3, MEIS1, SEMA3C, CAMK2N1, CHN2, NDUFB1, FKBP1B, HNMT, FHL1, DCHS1, IFI6, SPINK1, TMSB15A, AGR2, MATN2, NRCAM, UQCR11, GALNT12, GPRASP1, HACD3, PLAAT3, TARDBP, ITM2A, EIF2S3, A2M,
CITED1, XAF1, TRPM4, TUBA1A, PRDX4, NCK2, SIKE1, PDZRN3, MYRF, NMU, PDGFRL, ATG3, ALDH1A2, TSPAN7, QPCT, TXNIP, NSG1, COLEC11, EI24, MS4A4A, TLE1, TOX3, CLEC3B, PPIC, CD69,
SERPINA1, SCG5, LGALS3BP, PLIN1, C7, PRSS21, GNG11, CRIP2, WFDC1, AMBP, MAFB, IGFBP5, FILIP1L, SCML1, COX7B, CHGA, ALDH1A1, RNF128, ARMCX6, SPON2, ADIPOQ, ARHGAP29, PDLIM3, BACE2, ZFPM2,
COL14A1, ADRA2A, MMP12, SULT1A2, SULT1A1, CD200, COXFA4, DEGS1, CTSK, IL6ST, CD209, APOD, INSM1, CHST15, MMP11, MST1, FSTL1, CLEC2B, IL1RN, F2R, MORF4L1, S100A9, RCAN2, JUND, UQCRQ,
APOB, COL6A3, FAXDC2, TSPAN8, ITGA8, GSR, TUBB2A, DCN, HAUS2, RAP1GAP2, CCNI, ARPC4, ADH1C, DCT, LCN2, PRDX2, GLUD1, DERA, UBE2C, SAMD4A, REG1B, DLK1, ITIH5, IGF2BP3, QPRT,
TPSAB1, FCGR2C, FAR2, ADH1B, CXCL8, HNRNPH2, ESR1, MXRA5, RIMBP2, ARHGEF3, TCF7, STX8, GATA6, PEG3, MAOB, HHEX, IL32, FMOD, REG1A, PCK1, JMJD1C, NELL2, SYNE2, TYRP1, SST,
RAI2, CLCA1, SLC25A14, NDUFAB1, NCAM1, NPTX2, KLF9, PLTP, LYZ, FCGR2B, TSPAN31, PNMA1, IQGAP2, HNRNPL, PLBD1, JUP, COX7A1, SETBP1, ADCY9, LEF1, ATP5F1E, ECM2, GSTM3, PSMB3, RNF167,
PTMA, GDF15, ICAM1, PDGFC, CDA, RNASE1, BST2, CLEC11A, TSPAN4, RPS4Y1, CLC, ASPN, NDUFB4, PLN, SLC16A6, HNRNPH1, ANGPTL2, CD93, AQP9, HOPX, KRT10, CXCL10

Down-regulated or lower (250):
PELI1, ADD3, DHCR24, QDPR, CHN1, TMED9, SEPHS1, FKBP11, FNDC3B, MAN2B1, FOXC1, PURA, DNAJB1, PPP1R16B, SERPINA3, BBOX1, RAP2A, MSMB, CCNB2, SPAG1, BID, PITX1, AQP3, ZNF750, GLIPR1,
KIF11, MFAP2, MYO1E, RIDA, HSPH1, GLTP, PCDH9, ANXA1, SIK1, OSBPL11, NPR3, DOCK2, UBE3C, CALCA, FAM174B, HERC5, DDX21, EZR, LTF, PADI2, FOSL2, MBTPS1, PDE4B, CD22, MGLL,
AVEN, PREB, CCN2, TSPYL5, PSMG1, EIF3H, CDC123, CLCA4, CD59, KRT13, FNBP1, LTA4H, SPRR3, TMEM214, PAWR, ADAM28, ID1, MPZL2, ZNF395, PDIA6, GABRA5, TPBG, SERPINB3, GABRP, SELENOP,
CACNA2D2, AGPAT5, GTPBP8, CDKN1A, ASTN2, SH3YL1, KIF2C, TP63, HSPA1A, TTN, PSCA, DCPH1, MPO, PRPF4, CXCL12, POSTN, CYP1B1, CEMIP, CDC25B, GADD45B, LAMP3, SEC23B, ALDH3A1, DLD, PCYOX1,
ZBTB38, FABP5, FTO, AXL, STIMATE, SPTSSA, CSNK2A1, SLC1A1, MALL, CHI3L2, CRNKL1, JAK1, ACTR3B, HSP90B1, ID3, HSPA5, CLU, ADCY3, NR1H2, CSTA, ITPA, IFNGR1, S100A2, KCNN3, AZGP1,
AQP4, IFRD2, PITRM1, CANX, EPHX1, SLC26A2, LGMN, CYP4B1, CREB3L2, KRT5, NANS, NEBL, MAP7, HLA-DQA1, KRT6A, NAT10, NFKB2, ORC1, APOBEC3B, HYOU1, CHI3L1, LMO3, CNOT4, GDI2, SHC1,
GABRB1, PPM1G, HRAS, STEAP3, MYBPC1, VAPB, SLC27A2, ASXL2, AUTS2, MLEC, VCP, RASSF2, TARP, TULP4, NOLC1, IGLL1, FABP6, BCAS1, CDH1, GPR88, JAG1, DOCK9, SNRPB, CLDND1, SERPINB4,
UPK1B, DNAJB9, RNASET2, GPM6B, GALNT11, CD44, SLC4A4, GSTA1, PWP2, KRT15, TLK2, TNFSF10, RBKS, TSPAN1, NPY, TPD52L1, GRAMD2B, PPOX, TOP2A, KRT7, ZNF331, GPR37, PTPRD, ERP29, NPC1,
PGAM1, MRPS7, COCH, KRT81, MNAT1, U2AF1, SIX3, MET, XPNPEP1, MERTK, HSPA13, TASOR2, RSU1, IGFBP4, SCRG1, DSE, SCGB1A1, FAM107A, ENPP2, NTRK2, PHLDA1, DCTD, GPD1L, CDH3, GRB7,
ODC1, BTG1, HSPD1, TBC1D9B, DHCR7, ASCL1, ALPL, GPR183, ELL2, KRCC1, NR4A2, RET, KYNU, PRODH, SCARA3, FBXO2, P3H2, INSR, PMP2, MB, EREG, PODXL, CSGALNACT1, CALR, FABP7
